Gene list: CRCGN012_HEPG2_24H:P19
Species: Homo sapiens
Database: Harmonizome dataset Carcinogenome Chemical Perturbation Carcinogenicity Signatures
Description: diallyl phthalate 39.4 um perturbation at 24 h in HEPG2 (Carcinogenome)
Set type: small molecule perturbation
Association: gene-small molecule perturbation associations by differential expression of gene following small molecule perturbation
Measurement: gene expression by L1000 assay

Increased expression (27):
- UBQLN2 (ubiquilin 2)
- VAV3 (vav guanine nucleotide exchange factor 3)
- BACE2 (beta-secretase 2)
- CARMIL1 (capping protein regulator and myosin 1 linker 1)
- GPER1 (G protein-coupled estrogen receptor 1)
- STK10 (serine/threonine kinase 10)
- E2F2 (E2F transcription factor 2)
- PAF1 (PAF1 component of Paf1/RNA polymerase II complex)
- CEP57 (centrosomal protein 57)
- CRTAP (cartilage associated protein)
- CCL2 (C-C motif chemokine ligand 2)
- SMARCD2 (SWI/SNF related BAF chromatin remodeling complex subunit D2)
- STIMATE (STIM activating enhancer)
- MYLK (myosin light chain kinase)
- BZW2 (basic leucine zipper and W2 domains 2)
- MAPKAPK5 (MAPK activated protein kinase 5)
- CBR3 (carbonyl reductase 3)
- DDX42 (DEAD-box helicase 42)
- NR1H2 (nuclear receptor subfamily 1 group H member 2)
- HEBP1 (heme binding protein 1)
- NUDT9 (nudix hydrolase 9)
- CHN1 (chimerin 1)
- HSPA1A (heat shock protein family A (Hsp70) member 1A)
- ANO1 (anoctamin 1)
- SFTPB (surfactant protein B)
- PEX11A (peroxisomal biogenesis factor 11 alpha)
- RANBP6 (RAN binding protein 6)

Decreased expression (29):
ADI1, TRIB3, DHRS7, IARS2, PECR, ZMIZ1, TARBP1, POLR2I, UBE3C, VAT1, PCCB, CDKN1B, RPS4Y1, SLC7A5, CCNB1, TSPAN4, GDF15, RPS5, RAI14, ENOPH1, LDHD, EGF, SSBP2, FBXL12, SIGIRR,
DDIT4, MRPS7, NUP85, HLA-DMA
